Elimusertib hydrochloride_NCI-H2347
Homo sapiens, Harmonizome dataset Tahoe Therapeutics Tahoe 100M Perturbation Atlas

Elimusertib hydrochloride perturbation in NCI-H2347 cell line (Tahoe Therapeutics)

Set type: drug perturbation
Association: gene-drug perturbation associations by differential expression of gene following drug perturbation
Measurement: gene expression by RNA-seq

Increased expression (100):
- PABPC1 (poly(A) binding protein cytoplasmic 1)
- FN1 (fibronectin 1)
- MYH9 (myosin heavy chain 9)
- HNRNPA1 (heterogeneous nuclear ribonucleoprotein A1)
- HSP90AA1 (heat shock protein 90 alpha family class A member 1)
- NPM1 (nucleophosmin 1)
- APLP2 (amyloid beta precursor like protein 2)
- RNF213 (ring finger protein 213)
- CANX (calnexin)
- ZSWIM6 (zinc finger SWIM-type containing 6)
- DSPP (dentin sialophosphoprotein)
- PLEC (plectin)
- PARP14 (poly(ADP-ribose) polymerase family member 14)
- PPP1R15A (protein phosphatase 1 regulatory subunit 15A)
- STAT3 (signal transducer and activator of transcription 3)
- HNRNPU (heterogeneous nuclear ribonucleoprotein U)
- MX1 (MX dynamin like GTPase 1)
- FLNA (filamin A)
- CTNND1 (catenin delta 1)
- EEF2 (eukaryotic translation elongation factor 2)
- HSP90AB1 (heat shock protein 90 alpha family class B member 1)
- SPTAN1 (spectrin alpha, non-erythrocytic 1)
- EIF2AK2 (eukaryotic translation initiation factor 2 alpha kinase 2)
- TUFT1 (tuftelin 1)
- VEGFA (vascular endothelial growth factor A)
- IFIT1 (interferon induced protein with tetratricopeptide repeats 1)
- STAT1 (signal transducer and activator of transcription 1)
- ADAR (adenosine deaminase RNA specific)
- RAB11FIP1 (RAB11 family interacting protein 1)
- FBXO32 (F-box protein 32)
- ARIH1 (ariadne RBR E3 ubiquitin protein ligase 1)
- PLOD2 (procollagen-lysine,2-oxoglutarate 5-dioxygenase 2)
- BRD2 (bromodomain containing 2)
- MYOF (myoferlin)
- KRT18 (keratin 18)
- CALR (calreticulin)
- CTBP2 (C-terminal binding protein 2)
- AFF1 (ALF transcription elongation factor 1)
- CTSB (cathepsin B)
- FTH1 (ferritin heavy chain 1)
- IFIT2 (interferon induced protein with tetratricopeptide repeats 2)
- LYN (LYN proto-oncogene, Src family tyrosine kinase)
- RPL4 (ribosomal protein L4)
- DDX3X (DEAD-box helicase 3 X-linked)
- HSP90B1 (heat shock protein 90 beta family member 1)
- EEF1G (eukaryotic translation elongation factor 1 gamma)
- TXNIP (thioredoxin interacting protein)
- KDM3A (lysine demethylase 3A)
- RPS4X (ribosomal protein S4 X-linked)
- ALCAM (activated leukocyte cell adhesion molecule)
- FLNB (filamin B)
- HERC5 (HECT and RLD domain containing E3 ubiquitin protein ligase 5)
- SEPTIN9 (septin 9)
- IFIT3 (interferon induced protein with tetratricopeptide repeats 3)
- XPO1 (exportin 1)
- DYNC1H1 (dynein cytoplasmic 1 heavy chain 1)
- SOD2 (superoxide dismutase 2)
- SPTBN1 (spectrin beta, non-erythrocytic 1)
- ZC3HAV1 (zinc finger CCCH-type containing, antiviral 1)
- HMGB2 (high mobility group box 2)
- HSPA8 (heat shock protein family A (Hsp70) member 8)
- ACTN4 (actinin alpha 4)
- MYO1E (myosin IE)
- PGBD5 (piggyBac transposable element derived 5)
- KLHL24 (kelch like family member 24)
- HNRNPA2B1 (heterogeneous nuclear ribonucleoprotein A2/B1)
- GOLGB1 (golgin B1)
- TMF1 (TATA element modulatory factor 1)
- TMSB4X (thymosin beta 4 X-linked)
- PCBP2 (poly(rC) binding protein 2)
- PDIA4 (protein disulfide isomerase family A member 4)
- DDX60 (DExD/H-box helicase 60)
- AHNAK2 (AHNAK nucleoprotein 2)
- ELF2 (E74 like ETS transcription factor 2)
- HLA-E (major histocompatibility complex, class I, E)
- HIVEP2 (HIVEP zinc finger 2)
- VCL (vinculin)
- IFIH1 (interferon induced with helicase C domain 1)
- TACSTD2 (tumor associated calcium signal transducer 2)
- PARP9 (poly(ADP-ribose) polymerase family member 9)
- EIF4G1 (eukaryotic translation initiation factor 4 gamma 1)
- RAB10 (RAB10, member RAS oncogene family)
- SGMS2 (sphingomyelin synthase 2)
- IFI16 (interferon gamma inducible protein 16)
- SP100 (SP100 nuclear body protein)
- RPL3 (ribosomal protein L3)
- MED13 (mediator complex subunit 13)
- EIF4B (eukaryotic translation initiation factor 4B)
- CFB (complement factor B)
- LMNA (lamin A/C)
- OPTN (optineurin)
- SUPT6H (SPT6 homolog, histone chaperone and transcription elongation factor)
- DNAJC5 (DnaJ heat shock protein family (Hsp40) member C5)
- EFNA1 (ephrin A1)
- BAZ1A (bromodomain adjacent to zinc finger domain 1A)
- SYNE2 (spectrin repeat containing nuclear envelope protein 2)
- PLSCR1 (phospholipid scramblase 1)
- TJP1 (tight junction protein 1)
- PPP6R3 (protein phosphatase 6 regulatory subunit 3)
- HNRNPR (heterogeneous nuclear ribonucleoprotein R)

Decreased expression (100):
- POTEF (POTE ankyrin domain family member F)
- ITGA2 (integrin subunit alpha 2)
- FTL (ferritin light chain)
- NDRG1 (N-myc downstream regulated 1)
- ERO1A (endoplasmic reticulum oxidoreductase 1 alpha)
- ASPH (aspartate beta-hydroxylase)
- TPT1 (tumor protein, translationally-controlled 1)
- ZFP36L1 (ZFP36 like 1 zinc finger CCCH-type)
- TMSB10 (thymosin beta 10)
- GAPDH (glyceraldehyde-3-phosphate dehydrogenase)
- HMGA1 (high mobility group AT-hook 1)
- MBOAT2 (membrane bound glycerophospholipid O-acyltransferase 2)
- DCBLD2 (discoidin, CUB and LCCL domain containing 2)
- RPL35A (ribosomal protein L35a)
- GRB10 (growth factor receptor bound protein 10)
- ACTG1 (actin gamma 1)
- HSPA5 (heat shock protein family A (Hsp70) member 5)
- UBA6 (ubiquitin like modifier activating enzyme 6)
- RPL37A (ribosomal protein L37a)
- CCND1 (cyclin D1)
- FAM3C (FAM3 metabolism regulating signaling molecule C)
- TM4SF1 (transmembrane 4 L six family member 1)
- RPLP2 (ribosomal protein lateral stalk subunit P2)
- RPS25 (ribosomal protein S25)
- PTK2 (protein tyrosine kinase 2)
- TOP1 (DNA topoisomerase I)
- IGFBP3 (insulin like growth factor binding protein 3)
- HIF1A (hypoxia inducible factor 1 subunit alpha)
- ITGB1 (integrin subunit beta 1)
- RPS19 (ribosomal protein S19)
- NPEPPS (aminopeptidase puromycin sensitive)
- MXD1 (MAX dimerization protein 1)
- CSTB (cystatin B)
- FAM162A (family with sequence similarity 162 member A)
- NAMPT (nicotinamide phosphoribosyltransferase)
- RBPJ (recombination signal binding protein for immunoglobulin kappa J region)
- RPS3 (ribosomal protein S3)
- TSC22D2 (TSC22 domain family member 2)
- RPS12 (ribosomal protein S12)
- RPL31 (ribosomal protein L31)
- TMEM123 (transmembrane protein 123)
- TXNRD1 (thioredoxin reductase 1)
- ELL2 (elongation factor for RNA polymerase II 2)
- RPL9 (ribosomal protein L9)
- RPL37 (ribosomal protein L37)
- FOSL1 (FOS like 1, AP-1 transcription factor subunit)
- RTN4 (reticulon 4)
- MAP4K5 (mitogen-activated protein kinase kinase kinase kinase 5)
- CD2AP (CD2 associated protein)
- CALM2 (calmodulin 2)
- PHLDA1 (pleckstrin homology like domain family A member 1)
- FUT8 (fucosyltransferase 8)
- PSMD14 (proteasome 26S subunit, non-ATPase 14)
- RPS24 (ribosomal protein S24)
- FNDC3B (fibronectin type III domain containing 3B)
- RPS29 (ribosomal protein S29)
- UQCRB (ubiquinol-cytochrome c reductase binding protein)
- NPC2 (NPC intracellular cholesterol transporter 2)
- TOP2A (DNA topoisomerase II alpha)
- RPL5 (ribosomal protein L5)
- SAMD4A (sterile alpha motif domain containing 4A)
- TFG (trafficking from ER to golgi regulator)
- S100A10 (S100 calcium binding protein A10)
- PGK1 (phosphoglycerate kinase 1)
- RALGPS2 (Ral GEF with PH domain and SH3 binding motif 2)
- ZNF292 (zinc finger protein 292)
- USP3 (ubiquitin specific peptidase 3)
- RPL28 (ribosomal protein L28)
- LPP (LIM domain containing preferred translocation partner in lipoma)
- PLAU (plasminogen activator, urokinase)
- MEF2A (myocyte enhancer factor 2A)
- DTNA (dystrobrevin alpha)
- RPL36 (ribosomal protein L36)
- RICTOR (RPTOR independent companion of MTOR complex 2)
- SLC5A3 (solute carrier family 5 member 3)
- MT2A (metallothionein 2A)
- PAG1 (phosphoprotein membrane anchor with glycosphingolipid microdomains 1)
- S100A6 (S100 calcium binding protein A6)
- IFITM3 (interferon induced transmembrane protein 3)
- MSMO1 (methylsterol monooxygenase 1)
- COX6C (cytochrome c oxidase subunit 6C)
- RPS14 (ribosomal protein S14)
- RASA2 (RAS p21 protein activator 2)
- AREG (amphiregulin)
- UBE2D3 (ubiquitin conjugating enzyme E2 D3)
- ITCH (itchy E3 ubiquitin protein ligase)
- QKI (QKI, KH domain containing RNA binding)
- IFI6 (interferon alpha inducible protein 6)
- GPRC5A (G protein-coupled receptor class C group 5 member A)
- MCTP2 (multiple C2 and transmembrane domain containing 2)
- INPP4B (inositol polyphosphate-4-phosphatase type II B)
- VDAC1 (voltage dependent anion channel 1)
- RPS8 (ribosomal protein S8)
- DHX15 (DEAH-box helicase 15)
- OSBPL3 (oxysterol binding protein like 3)
- GARS1 (glycyl-tRNA synthetase 1)
- RPL15 (ribosomal protein L15)
- TMOD3 (tropomodulin 3)
- RPL23 (ribosomal protein L23)
- ANTXR2 (ANTXR cell adhesion molecule 2)
